Gene set: BC-10-OR76_0.01uM
Species: Homo sapiens
Database: Harmonizome dataset NIBR DRUG-seq U2OS MoA Box Gene Expression Profiles
Description: Dose=0.01uM, Methyl 3-(2-amino-5-nitro-3-phenylmethoxyphenyl)prop-2-ynoate (Novartis, 124096575)
Link: https://pubchem.ncbi.nlm.nih.gov/compound/124096575
Set type: drug perturbation
Association: gene-drug perturbation associations by differential expression of gene following drug perturbation
Measurement: gene expression by RNA-seq

Increased expression (7):
- UQCR10 (ubiquinol-cytochrome c reductase, complex III subunit X)
- NDUFS6 (NADH:ubiquinone oxidoreductase subunit S6)
- OAZ1 (ornithine decarboxylase antizyme 1)
- MYL6 (myosin light chain 6)
- MYL2 (myosin light chain 2)
- FAM151B (family with sequence similarity 151 member B)
- RPL36A-HNRNPH2 (RPL36A-HNRNPH2 readthrough)
